Organism: Homo sapiens
Source: Harmonizome dataset LINCS L1000 CMAP Signatures of Differentially Expressed Genes for Small Molecules
Set type: small molecule perturbation
Association: gene-small molecule associations by differential expression of gene following small molecule perturbation
Measurement: gene expression by L1000 assay

Increased expression (67):
1060P11.3, ADD3, AGT, ALB, AQP1, AQP9, ATF3, BCHE, BMP2, CADM1, CCN5, CD52, CHI3L1, CLC, COL1A2, COL3A1, CSTA, CYBA, DDX3Y, DEFA4, DHRS2, F12, FOLR1, G0S2, GADD45A,
GATAD1, GGH, H1-2, HBB, ID4, IFI27, IFI6, IFITM1, IGFBP3, IGHD, IGHM, IGKV1-5, IL1RN, INHBA, ISG15, ITGA8, KDM5D, LCN2, LYN, LYZ, MXI1, MYC, MYCL, ORM1, PCYOX1,
PMAIP1, PRKCI, PTPRD, RGS5, RHOB, RHOQ, RPS4Y1, RUBCNL, SCG5, SDS, SERPINA1, SERPINF1, SFN, SOCS2, TCF4, TYROBP, ZIC1

Decreased expression (68):
- ZW10 (zw10 kinetochore protein)
- CDK1 (cyclin dependent kinase 1)
- ITGA6 (integrin subunit alpha 6)
- XIST (X inactive specific transcript)
- PWP1 (PWP1 homolog, endonuclein)
- FSTL1 (follistatin like 1)
- CCNA2 (cyclin A2)
- TMX4 (thioredoxin related transmembrane protein 4)
- UAP1 (UDP-N-acetylglucosamine pyrophosphorylase 1)
- DUSP4 (dual specificity phosphatase 4)
- SYNCRIP (synaptotagmin binding cytoplasmic RNA interacting protein)
- ATP1A1 (ATPase Na+/K+ transporting subunit alpha 1)
- TXLNA (taxilin alpha)
- RAE1 (ribonucleic acid export 1)
- CDC25A (cell division cycle 25A)
- SLC35F2 (solute carrier family 35 member F2)
- TACC3 (transforming acidic coiled-coil containing protein 3)
- KCNN4 (potassium calcium-activated channel subfamily N member 4)
- TFAP2B (transcription factor AP-2 beta)
- TPBG (trophoblast glycoprotein)
- NUP85 (nucleoporin 85)
- PMP22 (peripheral myelin protein 22)
- MALL (mal, T cell differentiation protein like)
- TBL1X (transducin beta like 1 X-linked)
- SACM1L (SAC1 like phosphatidylinositide phosphatase)
- NPY1R (neuropeptide Y receptor Y1)
- DKK1 (dickkopf Wnt signaling pathway inhibitor 1)
- MYBPC1 (myosin binding protein C1)
- FHL2 (four and a half LIM domains 2)
- SUV39H1 (SUV39H1 histone lysine methyltransferase)
- LDLR (low density lipoprotein receptor)
- CDC25B (cell division cycle 25B)
- ABCC3 (ATP binding cassette subfamily C member 3)
- CANT1 (calcium activated nucleotidase 1)
- F2RL1 (F2R like trypsin receptor 1)
- SMC1A (structural maintenance of chromosomes 1A)
- TIMM9 (translocase of inner mitochondrial membrane 9)
- SOX9 (SRY-box transcription factor 9)
- HMGCS1 (3-hydroxy-3-methylglutaryl-CoA synthase 1)
- FOSL1 (FOS like 1, AP-1 transcription factor subunit)
- REXO2 (RNA exonuclease 2)
- CLTC (clathrin heavy chain)
- SPOCK1 (SPARC (osteonectin), cwcv and kazal like domains proteoglycan 1)
- ALCAM (activated leukocyte cell adhesion molecule)
- ARMCX6 (armadillo repeat containing X-linked 6)
- USP22 (ubiquitin specific peptidase 22)
- STX1A (syntaxin 1A)
- KRT81 (keratin 81)
- SLC16A3 (solute carrier family 16 member 3)
- NR2F2 (nuclear receptor subfamily 2 group F member 2)
- TM9SF3 (transmembrane 9 superfamily member 3)
- GPRC5A (G protein-coupled receptor class C group 5 member A)
- CRYBG1 (crystallin beta-gamma domain containing 1)
- PLK1 (polo like kinase 1)
- ADORA2B (adenosine A2b receptor)
- TWF2 (twinfilin actin binding protein 2)
- TGFBR2 (transforming growth factor beta receptor 2)
- MUC5B (mucin 5B, oligomeric mucus/gel-forming)
- FOXJ3 (forkhead box J3)
- CA12 (carbonic anhydrase 12)
- EZR (ezrin)
- ATP1B1 (ATPase Na+/K+ transporting subunit beta 1)
- AHNAK (AHNAK nucleoprotein)
- ZNF185 (zinc finger protein 185 with LIM domain)
- CD164 (CD164 molecule)
- ECI2 (enoyl-CoA delta isomerase 2)
- TFAP2C (transcription factor AP-2 gamma)
- POLE2 (DNA polymerase epsilon 2, accessory subunit)

Gene list: BRD-K92158425_N-((5-chloro-1H-benzo[d]imidazol-2-yl)methyl)-2-morpholino-9-(thiophen-3-yl)-9H-purin-6-amine_PC3_24.0_h_10.0_um
